BRD-K27316855_1,25-DIHYDROXYVITAMIN D3_PC3_24.0_h_1.0_um
Homo sapiens, Harmonizome dataset LINCS L1000 CMAP Signatures of Differentially Expressed Genes for Small Molecules

Set type: small molecule perturbation
Association: gene-small molecule associations by differential expression of gene following small molecule perturbation
Measurement: gene expression by L1000 assay

Increased expression (29):
COL1A1, SEL1L3, TXNIP, PDZK1IP1, NET1, MALL, ENO2, SLC16A3, ST6GALNAC2, MVP, SPAG4, 1060P11.3, DDIT4, CAB39, PDGFA, LRRFIP1, IGFBP3, MGLL, DHRS9, NDRG1, MMP1, NOTCH2NLA, IL1B, PTGS2, ALDH1A3,
COL1A2, APOD, PRKCD, BASP1

Decreased expression (3):
- DPH2 (diphthamide biosynthesis 2)
- CCN1 (cellular communication network factor 1)
- SRP72 (signal recognition particle 72)
